# CRCGN014_HEPG2_24H:J12

Organism: Homo sapiens
Source: Harmonizome dataset Carcinogenome Chemical Perturbation Carcinogenicity Signatures
Set type: small molecule perturbation
Association: gene-small molecule perturbation associations by differential expression of gene following small molecule perturbation
Measurement: gene expression by L1000 assay

UnTrt perturbation at 24 h in HEPG2 (Carcinogenome)

Increased expression (17):
- STIMATE (STIM activating enhancer)
- PHKG2 (phosphorylase kinase catalytic subunit gamma 2)
- CXCL2 (C-X-C motif chemokine ligand 2)
- NOTCH1 (notch receptor 1)
- CHN1 (chimerin 1)
- EGF (epidermal growth factor)
- MYLK (myosin light chain kinase)
- LCN2 (lipocalin 2)
- C2CD2 (C2 calcium dependent domain containing 2)
- CHMP6 (charged multivesicular body protein 6)
- VAV3 (vav guanine nucleotide exchange factor 3)
- EPN2 (epsin 2)
- LOC122526780 (uncharacterized LOC122526780)
- TIAM1 (TIAM Rac1 associated GEF 1)
- BPHL (biphenyl hydrolase like)
- P4HTM (prolyl 4-hydroxylase, transmembrane)
- GSTZ1 (glutathione S-transferase zeta 1)

Decreased expression (18):
- IARS2 (isoleucyl-tRNA synthetase 2, mitochondrial)
- DNM1L (dynamin 1L)
- SLC7A5 (solute carrier family 7 member 5)
- TP53BP2 (tumor protein p53 binding protein 2)
- LDHD (lactate dehydrogenase D)
- HERPUD1 (homocysteine inducible ER protein with ubiquitin like domain 1)
- ZNF586 (zinc finger protein 586)
- PCNA (proliferating cell nuclear antigen)
- G3BP1 (G3BP stress granule assembly factor 1)
- DHRS7 (dehydrogenase/reductase 7)
- NGRN (neugrin, neurite outgrowth associated)
- ITGAE (integrin subunit alpha E)
- SPAG4 (sperm associated antigen 4)
- FGFR4 (fibroblast growth factor receptor 4)
- SLC35F2 (solute carrier family 35 member F2)
- YME1L1 (YME1 like 1 ATPase)
- TLR4 (toll like receptor 4)
- DUSP11 (dual specificity phosphatase 11)
